Gene list: CPC014 MCF7 24H-d3943-10.0
Species: Homo sapiens
Database: Enrichr library LINCS L1000 Chem Pert
Set type: genes differentially expressed after treatment with a drug or compound
Resource: https://clue.io/

Up-regulated or higher (81):
- ABCA5 (ATP binding cassette subfamily A member 5)
- ABCA6 (ATP binding cassette subfamily A member 6)
- ABCC8 (ATP binding cassette subfamily C member 8)
- ACTL7A (actin like 7A)
- ADH5 (alcohol dehydrogenase 5 (class III), chi polypeptide)
- ADSL (adenylosuccinate lyase)
- AGPAT3 (1-acylglycerol-3-phosphate O-acyltransferase 3)
- AGPAT4 (1-acylglycerol-3-phosphate O-acyltransferase 4)
- AKR1C2 (aldo-keto reductase family 1 member C2)
- AKR1C3 (aldo-keto reductase family 1 member C3)
- ALX3 (ALX homeobox 3)
- AMACR (alpha-methylacyl-CoA racemase)
- AMZ2 (archaelysin family metallopeptidase 2)
- ANKRD12 (ankyrin repeat domain 12)
- APBB2 (amyloid beta precursor protein binding family B member 2)
- ARID4A (AT-rich interaction domain 4A)
- ASAP3 (ArfGAP with SH3 domain, ankyrin repeat and PH domain 3)
- ASRGL1 (asparaginase and isoaspartyl peptidase 1)
- ATP6V1E1 (ATPase H+ transporting V1 subunit E1)
- B3GALT1 (beta-1,3-galactosyltransferase 1)
- B3GALT2 (beta-1,3-galactosyltransferase 2)
- BCR (BCR activator of RhoGEF and GTPase)
- BHLHE40 (basic helix-loop-helix family member e40)
- BMP3 (bone morphogenetic protein 3)
- BNC2 (basonuclin zinc finger protein 2)
- BTF3P11 (basic transcription factor 3 pseudogene 11)
- CAPRIN1 (cell cycle associated protein 1)
- CARTPT (CART prepropeptide)
- CASKIN2 (CASK interacting protein 2)
- CCDC92 (coiled-coil domain containing 92)
- CCR3 (C-C motif chemokine receptor 3)
- CD81 (CD81 molecule)
- CDC14B (cell division cycle 14B)
- CDHR1 (cadherin related family member 1)
- CEP85 (centrosomal protein 85)
- CLN3 (CLN3 lysosomal/endosomal transmembrane protein, battenin)
- COG2 (component of oligomeric golgi complex 2)
- CRBN (cereblon)
- DCUN1D4 (defective in cullin neddylation 1 domain containing 4)
- DNMT3L (DNA methyltransferase 3 like)
- DRD1 (dopamine receptor D1)
- EBP (EBP cholestenol delta-isomerase)
- EP300 (EP300 lysine acetyltransferase)
- ERGIC3 (ERGIC and golgi 3)
- ERLIN1 (ER lipid raft associated 1)
- ESR1 (estrogen receptor 1)
- FKBP1A (FKBP prolyl isomerase 1A)
- GFAP (glial fibrillary acidic protein)
- HDGFL3 (HDGF like 3)
- HHLA1 (HHLA1 neighbor of OC90)
- HSPH1 (heat shock protein family H (Hsp110) member 1)
- IDUA (alpha-L-iduronidase)
- IFNGR1 (interferon gamma receptor 1)
- IGFBP1 (insulin like growth factor binding protein 1)
- IGHM (immunoglobulin heavy constant mu)
- ITSN1 (intersectin 1)
- KCND3 (potassium voltage-gated channel subfamily D member 3)
- LOC100170939
- MAP4K5 (mitogen-activated protein kinase kinase kinase kinase 5)
- MELK (maternal embryonic leucine zipper kinase)
- METTL4 (methyltransferase 4, N6-adenosine)
- NOC2L (NOC2 like nucleolar associated transcriptional repressor)
- NRF1 (nuclear respiratory factor 1)
- NSUN5P1 (NSUN5 pseudogene 1)
- NTRK2 (neurotrophic receptor tyrosine kinase 2)
- PACSIN3 (protein kinase C and casein kinase substrate in neurons 3)
- PEA15 (proliferation and apoptosis adaptor protein 15)
- PMM2 (phosphomannomutase 2)
- PNOC (prepronociceptin)
- PON1 (paraoxonase 1)
- PROS1 (protein S)
- PTK2B (protein tyrosine kinase 2 beta)
- RPAP1 (RNA polymerase II associated protein 1)
- RRP8 (ribosomal RNA processing 8)
- SMC1A (structural maintenance of chromosomes 1A)
- SMYD3 (SET and MYND domain containing 3)
- SNCA (synuclein alpha)
- STK10 (serine/threonine kinase 10)
- SYNGR3 (synaptogyrin 3)
- TMEM231 (transmembrane protein 231)
- USP14 (ubiquitin specific peptidase 14)

Down-regulated or lower (26):
- CPA2 (carboxypeptidase A2)
- COX7C (cytochrome c oxidase subunit 7C)
- COMMD8 (COMM domain containing 8)
- MLLT11 (MLLT11 transcription factor 7 cofactor)
- APBB2 (amyloid beta precursor protein binding family B member 2)
- DPF2 (double PHD fingers 2)
- CD58 (CD58 molecule)
- ZNF816 (zinc finger protein 816)
- DNAH3 (dynein axonemal heavy chain 3)
- PTMA (prothymosin alpha)
- S100A13 (S100 calcium binding protein A13)
- ZNF813 (zinc finger protein 813)
- KRT10 (keratin 10)
- BAD (BCL2 associated agonist of cell death)
- ATF4 (activating transcription factor 4)
- GABBR2 (gamma-aminobutyric acid type B receptor subunit 2)
- ATP9A (ATPase phospholipid transporting 9A)
- ZNF814 (zinc finger protein 814)
- BCL6 (BCL6 transcription repressor)
- AHCYL2 (adenosylhomocysteinase like 2)
- BZW1 (basic leucine zipper and W2 domains 1)
- FRZB (frizzled related protein)
- CUL4B (cullin 4B)
- FLJ11292
- ABCC5 (ATP binding cassette subfamily C member 5)
- ADAMTS7 (ADAM metallopeptidase with thrombospondin type 1 motif 7)
